# CRCGN014_HEPG2_24H:G11

Organism: Homo sapiens
Source: Harmonizome dataset Carcinogenome Chemical Perturbation Carcinogenicity Signatures
Set type: small molecule perturbation
Association: gene-small molecule perturbation associations by differential expression of gene following small molecule perturbation
Measurement: gene expression by L1000 assay

(2s)-2-amino-4-(ethylsulfanyl)butanoic acid 21.44 um perturbation at 24 h in HEPG2 (Carcinogenome)

Increased expression (17):
HERC6, RELB, P4HTM, CHMP6, UBQLN2, DIPK1A, BPHL, TIAM1, GADD45A, CCNF, CEMIP2, COL9A3, IFI44L, IFIT1, MAST2, BAMBI, FOXJ3

Decreased expression (15):
CDC20, LDHD, LAP3, CNDP2, PKIG, ADI1, KDM3A, IARS2, AHSP, ALPK1, SLC7A7, SLC35F2, SYNGAP1, RHCE, GYPB
